# PCI-29732

Organism: Homo sapiens
Source: Enrichr library LINCS L1000 Chem Pert Consensus Sigs
Set type: genes differentially expressed after treatment with a drug or compound
Resource: https://maayanlab.cloud/sigcom-lincs/#/Download

Up-regulated or higher (248):
A2M, ACAT2, ACP5, ADA2, ADI1, AGL, AGRN, AKAP8, ALOX5, AMPD2, ANXA6, APOBEC3A, AQP3, ARG2, ATP2A3, ATP8B1, BAHCC1, BAZ1B, BCAS3, BEX1, CASP10, CCDC86, CCN3, CCNF, CD40,
CD52, CD74, CDH3, CEMIP, CHMP4A, CKB, CLC, CLDN4, COCH, COG2, COL1A2, COL9A2, CPB1, CPE, CRABP2, CRMP1, CSGALNACT1, CTPS1, CXADR, CXCL12, CYP1B1, CYP24A1, DCAF16, DCT, DLK1,
DNAJC12, DNM3, DNMT3B, DPH2, DUOX2, EEF1E1, EFNB2, EGFL6, ENO2, EPCAM, ERBB4, EREG, EXT1, F5, FABP7, FAM86B1, FGA, FGFR3, FGG, FLT1, FOLR1, FRZB, FTO, FXYD5, FZD10,
G3BP1, GAL, GALNT1, GATA2, GMFG, GNG4, GPX3, GTF3C2, GTPBP1, HERC5, HGSNAT, HHEX, HK2, HLA-DQA1, HLA-F, HLF, HPCAL1, HPGD, HSD17B11, ICAM2, IFIT1, IFITM1, IFITM2, IFITM3, IGFBP4,
IGLL1, IL27RA, IL2RG, INAVA, ISG15, ISYNA1, ITGA8, ITGAE, JCHAIN, KAZN, KCNK3, KDR, KIF1A, KRT13, KRT7, KYAT3, L1CAM, LBH, LDB2, LGALS3BP, LPAR6, LPCAT1, LRRC47, LSP1, LTF,
LUM, MAL, MAN1C1, MARCKSL1, MBP, MINK1, MMP7, MRPS2, MSMB, MSMO1, MX1, MYC, NANOG, NCAM1, NDN, NDRG3, NEBL, NEFH, NELL2, NES, NFE2L3, NID2, NMU, NOTCH3, NPTX2,
NR2F1, NTS, NUDT15, NUMA1, OAS1, OLFM1, OLFM4, OPN3, ORAI3, OXTR, P3H2, PAEP, PCLO, PCP4, PDE4A, PDGFRL, PEG10, PEG3, PFKL, PGAM1, PHLDA1, PIEZO2, PIK3CB, PLAAT1, PLAC8,
PLEKHA5, PLEKHM1, PLIN2, PLPP3, PLVAP, PLXND1, PMEL, PODXL, PON3, PRG2, PRUNE2, PSMB8, PTGES, PTN, PTPRK, PUF60, PUS7, PVALB, PYCARD, QPRT, RGCC, RNF5, ROCK2, RRBP1, RRM2,
RXYLT1, S100A7, SEMA4C, SF1, SHB, SINHCAF, SLC16A6, SLC23A2, SLC25A13, SLC2A3, SLC38A10, SLC39A4, SLC47A1, SLC5A6, SLC6A8, SMC1A, SMCO4, SPEN, SRC, SRD5A1, SRSF6, STC1, SUSD4, TACSTD2, TARBP1,
TARP, TAX1BP3, TBX2, TCEAL2, TCIM, TFAP2C, TGM2, THY1, TMEM158, TMEM45A, TMX4, TNS1, TPM4, TRAPPC3, TRIB1, TRIB2, TYRP1, UPF3A, USP48, WASHC4, WFDC1, ZMIZ1, ZMYM2

Down-regulated or lower (247):
ABCA8, ABCB1, ABCG1, ABLIM1, ACKR3, ADAM28, ADAMDEC1, ADCY7, ADH1C, ADIRF, ADM, AGPS, AHNAK, AKR1B10, AKR1C1, ALCAM, ALDH1A1, ALDH1A3, AMIGO2, ANPEP, ANXA1, ANXA2, ANXA5, AOX1, AP2B1,
APOD, ARL6IP5, ASRGL1, ATF5, ATG3, ATP6V1C1, BAALC, BAG3, BLNK, BTG2, C1QTNF3, C2CD2, C3, CA12, CA2, CALCOCO2, CAPN2, CARMIL1, CASP7, CCNG2, CD14, CD69, CDC20, CFLAR, CFTR,
CHAC1, CHL1, CIAPIN1, CILP, CRAT, CRYAB, CRYBG1, CST3, CTSB, CXCL14, CXCL2, CXCL8, CYFIP1, DCPH1, DDIT4, DHRS3, DMTF1, DNAJC10, DSG3, DST, DYNLT1, ECI2, EFEMP1, EGLN1, EGR3,
ELK3, EMP1, ERAP2, F13A1, F2RL1, FADS3, FAP, FBN1, FEM1C, FEZ1, FILIP1L, FNDC3B, FOXD1, FZD6, GABPB1, GATA6, GATM, GBP2, GLUL, GMDS, GNG12, GOLM1, HACD2, HEATR1, HERPUD1,
HEXB, HMGCS2, HMOX1, HOXB2, HOXB6, HOXB7, HOXC6, HSP90B1, HSPA1A, HSPA4L, HSPA6, HSPB1, HSPD1, ID2, IFNGR1, IL17RB, IL18, IL1A, IRF8, ITGA6, ITPRID2, KCTD12, KDM5D, KLF4, KLK10,
KRT6B, LAMP5, LGALS3, LGALS4, LIMS1, LMO2, LSM5, LY86, MAB21L2, MAFB, MAP7, MCL1, MDFIC, ME2, MECOM, MEX3C, MFAP5, MLLT3, MMP9, MRPL18, MS4A6A, MSX1, MT1E, MT1F, MT1G,
MT1H, MT1HL1, MT2A, MYO1B, NAT1, NAV3, NFKBIA, NR1H3, NSA2, NT5E, NUPR1, P2RY14, PAM, PCLAF, PDIA4, PDZK1, PLA2G2A, PLA2G2D, PLAAT3, PLAU, PMAIP1, PRNP, PROCR, PSAT1, PTHLH,
PTPN6, RAB13, RAB29, RAMP1, RASSF2, REG3A, RELB, RGS13, RGS2, RNASET2, RNH1, RPIA, RPS5, RRAS2, RTN4, S100A10, S100A9, SACS, SAT1, SCGB1D2, SCGB2A2, SEL1L3, SERPINB2, SERPINB6, SERPINF1,
SGK1, SIRPA, SLA, SLC15A2, SLC1A3, SLC20A1, SLC22A5, SLC31A2, SLC38A1, SLC7A11, SORBS1, SPATS2L, SPRR1A, SPRR1B, SPRR2B, SQOR, SRPX, STK17A, SWAP70, SYBU, TBL1XR1, TFEC, TGFBR2, TGIF1, THBS4,
TLR2, TLR4, TMEM176B, TMT1A, TNFSF4, TOB1, TPBG, TPD52L1, TRAM1, TRIM22, TRPM4, TSC22D3, TSPAN8, TXN, UBE2B, UGT2B15, UGT2B17, USP6NL, ZFYVE21, ZMAT3, ZNF281, ZNF83
